Gene set: P2RX4 knockdown 96h HEPG2
Species: Homo sapiens
Database: Enrichr library L1000 Kinase and GPCR Perturbations
Set type: genes differentially expressed after knockdown, knockout, mutation or overexpression of the named gene
Resource: https://clue.io/

Up-regulated or higher (300):
P2RX3, PHF20, ALPK1, SCAI, GDPD5, CNN3, KIF14, SDHD, ATP2C2, TBC1D22B, SCN2B, GNG3, TSR1, GNPAT, NAA35, RPL21, HCN2, FER, NACA2, CACYBP, CPEB3, TRIO, FGF17, CMKLR2, THAP12,
CHRNB2, VWA7, RAD52, ABCA11P, SYNJ1, LOC79999, TMEM53, SERPINA5, TMEM255A, HTR2C, MAFK, PRMT8, STK10, SELPLG, GALR1, SLC22A3, LOC100508797, ZSCAN12, SRI, MBNL2, MRPL48, FUBP1, H2AC17, SPAST, FAM120C,
ROS1, STIL, RWDD3, RASSF1, SEMA3D, SCN7A, PTPN14, SCTR, MARK1, KATNIP, HLA-DRB4, NUP155, KIF2A, SMAD2, DCP2, OR10H1, RALGPS1, PRB3, DOCK2, ZNF155, CDH8, ZC2HC1C, PCNX2, UNC5C, CTAGE9,
MYT1, SPATA6, RCAN3, MINDY2, ABCC2, WWP2, KCNAB2, ACHE, CDK5R2, RPL9, DOCK3, SLC12A4, EED, BLZF1, MAGI1, NEU2, TAF1A, MCF2, FRK, AJAP1, TEDAR, EEF1G, EIF1B, ZIC4, TPGS2,
SLC13A2, BMP4, PLCB2, ABHD3, IBA57, FXYD7, AAK1, CNGB3, GNRH1, IFNA6, ATP11A, MUC3B, TRIM23, TTLL5, ABCD3, PPM1A, ZNF7, KCNK12, TAPBP, CBX1, ARID3A, EVI5, NUP54, CUL9, EOGT,
ZKSCAN5, PKD1, RPS24, TMSB4Y, CCZ1B, MFSD6, ATP2B3, ING1, CDKL1, NTAN1, PSMD11, ATP1A3, SNAP91, CIRSR, CCDC181, XRCC4, FDXR, H2BC15, STUM, RPL7A, RPL37A, GTPBP2, BRCA2, MATN1, CDC40,
TBX6, TNP1, TEX28, PPP4R4, EIF5A, SMC5, CR1, KRT8, ANP32E, L3MBTL1, ADRB1, GAS2, DNAJB14, LAMA1, GEMIN7, ZFHX2, ZNF334, IFT25, SEPHS1, RPGR, SPI1, ARHGEF12, RHBDL1, REV3L, EXPH5,
SCN11A, FERMT2, PIN1P1, IFT88, SACK1E, ATP6V1G2, MBL1P, SIGLEC1, KANK3, DCAF13, ZNF224, CYB5B, CBLL1, CASP8, LAMA2, LUZP2, ANKS1B, LPAL2, H1-4, NXF2, ST8SIA3, PAK1, CASP5, VIL1, ID2B,
MAPKAPK5-AS1, GLO1, RPL41, ADAM22, GDAP1, TEP1, PLCH1, BMPR1A, C8A, FANCI, THUMPD1, H2BC3, MTRF1L, POM121, CXXC1, CPNE6, AMELY, CORT, BRF1, SCIN, NUP160, LPAR3, H2BC12, RPS23, ALMS1,
H3C2, BMP8A, CES1, HYI, HSD17B8, NRG2, C4BPB, OTUD4, AQP6, KCND2, HTR7, ITSN1, OXR1, TIMM23, KBTBD2, NR2C2, HTR5A, ASIC3, HMGN5, SIRT5, SOAT1, IFI44, PLA2G10, ZFP69B, GRAMD1B,
ZNF492, L2HGDH, GOLPH3, FOXB1, VAMP1, UTP18, NME3, BACE1, RBFA, TUBGCP5, H2BC14, VCX2, HNF4G, ASMT, CYP2A7P1, ZNF391, TRAF3IP3, NTRK3, TUBA3C, NOD2, CHD7, H2BC11, POLR2A, CABIN1, NEURL1,
CLEC3B, TUBB3, TMC5, TRAPPC8, TCF12, PHAF1, LOC100130741, FBL, PPP2CB, MKRN3, CDYL, TRIM31, FDX1, LILRB5, MAG, DAPP1, ZFAND5, PLK4, PHLPP1, BFSP1, F2, PRELID3B, CD44, TAF7, H4C2

Down-regulated or lower (300):
ZNF202, HGH1, CCL5, CBX5, PLXND1, RRP7A, MADD, DUSP2, NECAP2, SH3PXD2A, CYB5R1, CLTB, RENBP, BICD1, LOC100506469, GDPD2, COL3A1, KLHL4, HOXB5, CRELD1, RFPL3, SLC13A4, NFS1, KLHDC8A, ATP2B4,
PIGO, MELTF, KLHL18, DIO2, EDDM3A, GLRX2, SRCAP, PKDREJ, HTR1D, PARVA, ERAP1, UQCR11, KLK11, RNF121, DCLRE1A, TRD, CYP2C9, GSE1, ST3GAL2, LINC00652, BIRC5, IL22, PCDHA9, STAG3L4, MMP13,
IPO4, PIP5K1C, FJX1, MRPS7, ITGB4, ZNF133, SLC18A2, KCNMB3, RAD51B, AKAP11, LOC51145, SLC18A1, GADD45GIP1, PXN, MPV17, GCAT, ZSWIM1, EPS15L1, MVP, CYB5R3, TSPO2, STYXL1, SLC7A8, DAPK2, TMOD1,
ACO2, GTF3C2, AKR7A3, ALOXE3, FAF2, CHRNA6, ARSB, CD63, VPS28, MEOX2, SEMA4F, TOLLIP, PDE4D, MCPH1, CASKIN2, DNPEP, CNR2, SLC6A5, PUM3, TAF6, IRF3, ALS2CL, HAX1, AASS, MGAT4C,
CTDSP1, SSNA1, CCDC7, PNOC, FASTK, FAS, TCP11, POPDC2, ALG12, EPB41L5, CIDEC, SLC61A1, POLDIP3, GMPPA, AQP8, USP20, NAA11, BAIAP2L2, ADD2, CELA2A, SELENOT, IDH3G, PSMD2, SMPD1, PRAMEF11,
STAU2, TAGLN, EPHB4, TMEM214, RAD54L2, DGCR11, HERC3, CRLF2, FECH, PRSS2, COQ2, NCKIPSD, ADAM18, SLC1A5, SHCBP1L, ERCC8, HS3ST3B1, FOXRED2, HIVEP3, CEACAM3, TRIM10, TMEM161A, PI4KB, VPS52, ORC5,
MMP19, KAT5, TSPAN15, GABARAPL2, UBOX5, DUSP3, CSTF2, NAALADL1, GSTP1, GOLGA3, DENND4C, ATXN2, CARM1, MOGAT2, PXDN, IL24, GPR107, PHLDA2, RECQL5, BCS1L, OR1A1, DIS3, HUS1, HLA-DRB6, POM121L9P,
CLDN16, UBQLN3, NUDT6, ADAMTS5, FAM66D, EPYC, PIGL, GFOD1, GML, VRK2, MYCNOS, ALOX12B, EDDM3B, FBXL18, KCNJ14, SLC6A7, PTGES2, EPB41L4A, NOL9, MBOAT2, CIITA, KCNMB2, ALOX15B, SIRPG, PTCD1,
KCNA10, RPS7, MIEF1, KRT36, APH1B, DNMT3L, SLC14A2, FN1, LRRC37BP1, BAZ2B, NBL1, AK1, GLYAT, SNUPN, IDE, ADAM20, RHBDD3, VPS4A, HDDC2, MUC8, RPLP1, OR5I1, RABL3, TMEM222, ZNF286A,
KIF25, URB1, LOC100134713, HAO1, SMARCD1, PES1, IKZF2, CBLN1, BCL2L13, STOML1, GMEB2, ACTA1, TRIP11, ZKSCAN3, PHLDA1, SYDE1, FAABTP, LYZ, IL3, PLPP1, SMAD9, LOC100507284, BDNF, OR1F2P, HCFC1,
KIR2DL5A, RER1, STRA6, TTI2, F13B, ZHX3, DNM2, FLJ20712, GNMT, SCAND2P, MITF, P2RX5, ADCY6, PADI4, CYLC1, MPL, CPA4, CENPB, NOP16, SRPX2, CLEC4E, SNAP23, CHCHD3, RAB27B, SRM,
WDR74, SLC35F6, HSPBAP1, DNAH2, TARBP2, RFPL2, SLC39A9, IP6K1, DZANK1, SCEL, HESX1, WIZ, ANKRD13C-DT, APTX, SLC49A3, IL2RB, TAAR3P, PCDHGB5, RAN, NHLH1, RNF123, CCL18, ARHGAP1, S1PR1, CFAP70
